Organism: Homo sapiens
Source: Enrichr library LINCS L1000 Chem Pert
Set type: genes differentially expressed after treatment with a drug or compound
Resource: https://clue.io/

Up-regulated or higher (87):
ABCA6, ABCF2, ABI2, ACSL5, ALG12, ANXA11, APLNR, APLP1, ARHGAP28, ARID3B, ARID4B, ASB6, ATP6V0A1, ATP6V0E1, ATP8B2, ATXN2L, AVIL, BAX, BCLAF1, CACNA1G, CACYBP, CAPRIN1, CBLL1, CBX8, CCDC144A,
CCDC15, CD164, CD3E, CD84, CD93, CDC14B, CDC20, CDC23, CDC42EP1, CLEC16A, CLTB, CMPK1, CPNE3, CREB1, CRELD2, CYLD, DCK, DDR1, DSG2, DYNC2H1, EGLN1, ELK1, ERG, FGFR2, FGFR4,
GART, GATA2, GCLC, GFI1B, GGTLC1, GYS1, H2BC21, IL1R2, IMPG1, INO80B, ITGA4, ITGB4, JAG2, KAT8, KDELR2, KDM6A, LHX1, LYRM1, MTCL1, MVB12B, NPY4R, NR3C1, NSMAF, OSBPL7, PLS1,
POGLUT2, PPP6R1, PRKCI, PRPF4, PSMB5, PTPRF, RECK, RELB, RTRAF, TATDN2, TCF20, ZNF592

Down-regulated or lower (41):
- ASIC2 (acid sensing ion channel subunit 2)
- CPOX (coproporphyrinogen oxidase)
- NOS2 (nitric oxide synthase 2)
- PPID (peptidylprolyl isomerase D)
- CPB2 (carboxypeptidase B2)
- FAM222B (family with sequence similarity 222 member B)
- AMD1 (adenosylmethionine decarboxylase 1)
- HBB (hemoglobin subunit beta)
- AK2 (adenylate kinase 2)
- CASP10 (caspase 10)
- AKR1C1 (aldo-keto reductase family 1 member C1)
- CHI3L1 (chitinase 3 like 1)
- BAHCC1 (BAH domain and coiled-coil containing 1)
- IDE (insulin degrading enzyme)
- RAB11FIP2 (RAB11 family interacting protein 2)
- CAMK2A (calcium/calmodulin dependent protein kinase II alpha)
- DRAP1 (DR1 associated protein 1)
- GNB1L (G protein subunit beta 1 like)
- EI24 (EI24 autophagy associated transmembrane protein)
- GINS1 (GINS complex subunit 1)
- ERBIN (erbb2 interacting protein)
- PDE4DIP (phosphodiesterase 4D interacting protein)
- TCF12 (transcription factor 12)
- RXYLT1 (ribitol xylosyltransferase 1)
- CTRB2 (chymotrypsinogen B2)
- CPNE6 (copine 6)
- EDA (ectodysplasin A)
- AVEN (apoptosis and caspase activation inhibitor)
- ARHGDIA (Rho GDP dissociation inhibitor alpha)
- FBXO5 (F-box protein 5)
- SPEN (spen family transcriptional repressor)
- NT5DC2 (5'-nucleotidase domain containing 2)
- ECEL1 (endothelin converting enzyme like 1)
- ZNF287 (zinc finger protein 287)
- ABCA1 (ATP binding cassette subfamily A member 1)
- ATP2B1 (ATPase plasma membrane Ca2+ transporting 1)
- URI1 (URI1 prefoldin like chaperone)
- MRPL19 (mitochondrial ribosomal protein L19)
- LPGAT1 (lysophosphatidylglycerol acyltransferase 1)
- IL13RA1 (interleukin 13 receptor subunit alpha 1)
- CDK10 (cyclin dependent kinase 10)

Set: CPC019 MCF7 6H-BRD-K45253154-10.0
